Organism: Homo sapiens
Source: Enrichr library LINCS L1000 Chem Pert
Set type: genes differentially expressed after treatment with a drug or compound
Resource: https://clue.io/

Up-regulated or higher (74):
- ABHD2 (abhydrolase domain containing 2, acylglycerol lipase)
- ABL1 (ABL proto-oncogene 1, non-receptor tyrosine kinase)
- ACSBG1 (acyl-CoA synthetase bubblegum family member 1)
- ADCK2 (aarF domain containing kinase 2)
- ADRA1A (adrenoceptor alpha 1A)
- ALDOB (aldolase, fructose-bisphosphate B)
- AMZ2 (archaelysin family metallopeptidase 2)
- ANK1 (ankyrin 1)
- ANKRD12 (ankyrin repeat domain 12)
- AOX1 (aldehyde oxidase 1)
- AP1M2 (adaptor related protein complex 1 subunit mu 2)
- APBB2 (amyloid beta precursor protein binding family B member 2)
- APEH (acylaminoacyl-peptide hydrolase)
- APOBEC3G (apolipoprotein B mRNA editing enzyme catalytic subunit 3G)
- ARPC2 (actin related protein 2/3 complex subunit 2)
- ASB4 (ankyrin repeat and SOCS box containing 4)
- ATXN3L (ataxin 3 like)
- AVEN (apoptosis and caspase activation inhibitor)
- B3GALT1 (beta-1,3-galactosyltransferase 1)
- BCAT2 (branched chain amino acid transaminase 2)
- BICD2 (BICD cargo adaptor 2)
- BLNK (B cell linker)
- BMP7 (bone morphogenetic protein 7)
- BNC2 (basonuclin zinc finger protein 2)
- C6orf62 (chromosome 6 open reading frame 62)
- CACFD1 (calcium channel flower domain containing 1)
- CANT1 (calcium activated nucleotidase 1)
- CAPN6 (calpain 6)
- CAPZA2 (capping actin protein of muscle Z-line subunit alpha 2)
- CASKIN2 (CASK interacting protein 2)
- CASP10 (caspase 10)
- CD40 (CD40 molecule)
- CD81 (CD81 molecule)
- CDHR1 (cadherin related family member 1)
- CEP135 (centrosomal protein 135)
- CEP97 (centrosomal protein 97)
- CLN3 (CLN3 lysosomal/endosomal transmembrane protein, battenin)
- CREB1 (cAMP responsive element binding protein 1)
- CYP1A2 (cytochrome P450 family 1 subfamily A member 2)
- DICER1 (dicer 1, ribonuclease III)
- DNAJC9 (DnaJ heat shock protein family (Hsp40) member C9)
- DNASE1L1 (deoxyribonuclease 1 like 1)
- EP300 (EP300 lysine acetyltransferase)
- ERGIC3 (ERGIC and golgi 3)
- ERLIN1 (ER lipid raft associated 1)
- FDFT1 (farnesyl-diphosphate farnesyltransferase 1)
- GAS2 (growth arrest specific 2)
- GM2A (ganglioside GM2 activator)
- GRM4 (glutamate metabotropic receptor 4)
- GYS1 (glycogen synthase 1)
- HCG4B (HLA complex group 4B)
- HEBP1 (heme binding protein 1)
- HLF (HLF transcription factor, PAR bZIP family member)
- HLTF (helicase like transcription factor)
- IGF2R (insulin like growth factor 2 receptor)
- IL16 (interleukin 16)
- INTS3 (integrator complex subunit 3)
- INVS (inversin)
- ITGA2 (integrin subunit alpha 2)
- LYRM1 (LYR motif containing 1)
- MYO1F (myosin IF)
- NNT (nicotinamide nucleotide transhydrogenase)
- NOLC1 (nucleolar and coiled-body phosphoprotein 1)
- NUCB1 (nucleobindin 1)
- PHGDH (phosphoglycerate dehydrogenase)
- PRL (prolactin)
- PROS1 (protein S)
- PTK2B (protein tyrosine kinase 2 beta)
- PYGL (glycogen phosphorylase L)
- RACK1 (receptor for activated C kinase 1)
- RAI14 (retinoic acid induced 14)
- SMC1A (structural maintenance of chromosomes 1A)
- SYNGR3 (synaptogyrin 3)
- XYLB (xylulokinase)

Down-regulated or lower (58):
- ANK2 (ankyrin 2)
- ATF7IP (activating transcription factor 7 interacting protein)
- ATN1 (atrophin 1)
- ATP2B1 (ATPase plasma membrane Ca2+ transporting 1)
- ATP2C1 (ATPase secretory pathway Ca2+ transporting 1)
- ATP8B2 (ATPase phospholipid transporting 8B2)
- BCL2 (BCL2 apoptosis regulator)
- BZW1 (basic leucine zipper and W2 domains 1)
- CAPN6 (calpain 6)
- CD44 (CD44 molecule (IN blood group))
- CDK5R1 (cyclin dependent kinase 5 regulatory subunit 1)
- COL4A3 (collagen type IV alpha 3 chain)
- DBI (diazepam binding inhibitor, acyl-CoA binding protein)
- DDX60 (DExD/H-box helicase 60)
- DOP1A (DOP1 leucine zipper like protein A)
- DYRK1B (dual specificity tyrosine phosphorylation regulated kinase 1B)
- ERBIN (erbb2 interacting protein)
- EYA2 (EYA transcriptional coactivator and phosphatase 2)
- FGFR3 (fibroblast growth factor receptor 3)
- FPGS (folylpolyglutamate synthase)
- GRM8 (glutamate metabotropic receptor 8)
- IKBKB (inhibitor of nuclear factor kappa B kinase subunit beta)
- INO80B (INO80 complex subunit B)
- ITCH (itchy E3 ubiquitin protein ligase)
- JUN (Jun proto-oncogene, AP-1 transcription factor subunit)
- KBTBD11 (kelch repeat and BTB domain containing 11)
- KCND3 (potassium voltage-gated channel subfamily D member 3)
- KCNK5 (potassium two pore domain channel subfamily K member 5)
- KYAT3 (kynurenine aminotransferase 3)
- LDAH (lipid droplet associated hydrolase)
- MAP1A (microtubule associated protein 1A)
- MTMR7 (myotubularin related protein 7)
- NPY (neuropeptide Y)
- NRP1 (neuropilin 1)
- PADI3 (peptidyl arginine deiminase 3)
- PAWR (pro-apoptotic WT1 regulator)
- PDE4DIP (phosphodiesterase 4D interacting protein)
- PIK3R3 (phosphoinositide-3-kinase regulatory subunit 3)
- PODNL1 (podocan like 1)
- PPP1R7 (protein phosphatase 1 regulatory subunit 7)
- RAB11FIP2 (RAB11 family interacting protein 2)
- RHOV (ras homolog family member V)
- RRAGA (Ras related GTP binding A)
- SMYD3 (SET and MYND domain containing 3)
- SRC (SRC proto-oncogene, non-receptor tyrosine kinase)
- TM4SF1 (transmembrane 4 L six family member 1)
- UBE3C (ubiquitin protein ligase E3C)
- WASHC3 (WASH complex subunit 3)
- ZNF783 (zinc finger protein 783)
- ZNF787 (zinc finger protein 787)
- ZNF79 (zinc finger protein 79)
- ZNF83 (zinc finger protein 83)
- ZNF862 (zinc finger protein 862)
- ZNHIT2 (zinc finger HIT-type containing 2)
- ZNHIT3 (zinc finger HIT-type containing 3)
- ZNHIT6 (zinc finger HIT-type containing 6)
- ZSCAN18 (zinc finger and SCAN domain containing 18)
- ZSCAN2 (zinc finger and SCAN domain containing 2)

Gene set: CPC006 LOVO 6H-peitc-10.0
